# BRD-K97959949

Organism: Homo sapiens
Source: Harmonizome dataset LINCS L1000 CMAP Chemical Perturbation Consensus Signatures
Set type: small molecule perturbation
Association: gene-small molecule associations by differential expression of gene following small molecule perturbation
Measurement: gene expression by L1000 assay

Increased expression (4):
- SIK2 (salt inducible kinase 2)
- AOC4P (amine oxidase copper containing 4, pseudogene)
- CRTC1 (CREB regulated transcription coactivator 1)
- PARP8 (poly(ADP-ribose) polymerase family member 8)

Decreased expression (12):
POLR2I, HIRA, TFCP2L1, TMEM147, COX6B1, ZNF146, KMT2B, ANKRD27, TCP1, GPATCH1, RFWD3, HSD11B2
